# FAM193B

Organism: Homo sapiens
Source: Harmonizome dataset CM4AI KOLF21J CRISPRi Gene Perturbation Atlas
Set type: gene perturbation
Association: gene-gene perturbation associations by differential expression of gene A following perturbation of gene B
Measurement: gene expression by RNA-seq

family with sequence similarity 193, member B.  (NCBI Entrez Gene Database, 54540)

Increased expression (263):
PRSS50, CLEC4D, IL2RA, KCNN4, IL17D, MEI1, ASB17, TMEM52B, RRAD, TRAF3IP3, SCG2, XPNPEP2, CD96, FGF23, ENDOU, EBF3, CFAP221, PLCXD3, TGM1, ARL13A, SLC23A1, FLACC1, LOC124902436, CLCA1, HIC1,
SPEM1, KLRK1, CD1C, GPR55, MSX1, PLIN1, DRGX, FAM167A, NPIPA8, DPPA3, NAA11, SELPLG, NT5E, CD6, BFSP2, PRL, CTRC, CD69, NANOS3, MFAP5, TMEM63B, LY6G6F, ADH1B, ADH1A, ABCG5,
GUCY2D, OR1L6, TNS4, OLIG2, LCN12, CELA1, LYVE1, PAX3, TNFSF10, HORMAD1, PRODH2, TAL2, KRABD1, GPR33, RD3, STX11, ASB5, MIOX, FOXC1, TSPAN8, POU2F3, PRG3, ACE2, AVPR1B, MCHR2,
ERVW-1, CIMIP2B, SPMIP9, DEFB109B, SERTM2, TRIM75, ELOA2, DNAI7, LORICRIN, PLAAT4, LOC122539214, WNT9B, GPR85, VCX3B, CLIP4, PIK3CG, NXPE2, TUBA3E, PCDHB11, PTPRH, GDA, PCDHA7, ACTL8, ELAVL4, C3orf80,
OLAH, MEOX1, NR0B1, ATP2B3, EXOC3L4, CDK5R2, NPFF, MYOC, PDE1B, GZMM, TLR1, LDHAL6B, MICAL2, ZNF366, RGPD5, CLRN1, CLRN2, TGM3, SDSL, CD5L, CDH19, CGB7, IL1B, CYP26B1, MMP10,
TCN1, GPRC5A, COL6A5, C5orf46, ADORA3, TMEM156, TIGIT, DYTN, OR1B1, TMIGD3, BRDT, PRRX1, PLGLB2, VAX2, IGFBP1, OXGR1, GPBAR1, BPIFB2, OR2H1, FOXP3, GPR12, PTPN20, OCM, PANO1, IL22RA1,
FOLH1, LAMB3, SLC10A6, OTP, IBSP, NOBOX, STEAP4, CXorf58, CD27, DMRT1, TRPC5OS, TAS2R10, NEUROD1, MNX1, TF, CD33, LDHC, CHTF8, DAND5, RIIAD1, BTBD16, IL23R, AGAP2, CPLANE2, MYOT,
PPP2R3A, CCDC136, NUP85, CHRM3, KDELR3, FANCI, RAB3GAP1, COLGALT1, WIPI2, FMR1, ABAT, TRIAP1, DRAM2, NR4A1, KCNS3, TRAPPC12, DRC2, GRIN2B, PSMB9, FBXL2, MAIP1, EPHA3, RTL5, PPP2R5E, LCN15,
EEF1AKMT3, ERO1A, SLC51A, PNMA3, NAA60, PRKD1, LOXL2, UNC45A, ASB13, WASHC1, SHROOM4, AMY2B, BAHD1, SEL1L3, DBF4B, GANAB, MCM8, VSTM1, CYP27A1, OTOA, MPIG6B, RBCK1, SLC44A2, LRIG3, MYO1A,
TLL2, FAM3D, LOC124903233, DGKB, MRPS15, LRWD1, KYAT1, RUBCNL, SEPTIN8, RUMY2, PKD1L3, OST4, MSI1, DENR, ARMH3, GLIS3, NCOA3, TXNDC17, DOCK6, ACOT7, RAPGEF6, PLK1, SPATA17, MUL1, ZNF629,
ASRGL1, GPX8, SPIDR, NCOA7, ACSBG2, SDK1, PEX13, CRYGS, FAF2, FRMPD3, PHAX, PANK1, IFT80

Decreased expression (112):
SCNN1D GIP BTBD18 SFRP5 IL11 MMP26 POU3F4 PXT1 ACTA1 GALNT15 MGST3 NPIPB9 KCNK2 GABRG1 NCCRP1 P2RY8 ADGB TRPV3 GABRA4 C9orf152 SPNS2 TSGA13 CD1D HES3 RNASEL
PTMA AMIGO1 PRTN3 LOC124906010 KLHL6 NT5DC4 KLHL10 HLA-G ADGRG3 IGSF22 PYY CATSPERT C1QL3 PPT1 NMBR EIF3E RBPJL MOAP1 SSBP3 MAP6D1 UBE2Q2 RTEL1 CENPL CD200 ZC3H7B
KRABD4 HMX2 TSPAN2 MTHFD2L LIMS2 NHLRC3 NOCT EXT2 SLC30A3 CHCHD7 ZFP28 MMP24OS FOXP4 MIEF2 CACNA1E PCSK1N RPS7 OPLAH PSMD12 GRPR SCFD2 PGM1 BNIP3L BCL7A UBE3C
MYO7A BHLHE40 C16orf86 PRMT1 E2F3 MEMO1 PRRG4 COMMD6 KDM6A POC1A FAM193B NFATC1 ASIC1 ZC3H11C SPIN4 FAN1 SRD5A1 TNFRSF10A TJP2 PIGM UQCC1 FXYD1 STMND1 IL6R LIAS
SNRPN RPL19 BACE2 BAIAP2L2 TMEM9 SLX4IP RNF187 TIAM2 TRMT6 HNRNPF HRAS ANG
